Age-Dependent Gene Changes Islets GSE57973 5
Homo sapiens, Enrichr library RNAseq Automatic GEO Signatures Human

Study: GSE57973
Set type: genes differentially expressed between conditions of a GEO RNA-seq study

Up-regulated or higher (250):
AAK1 ABCA6 ABCA9 ABCC9 ABO AC000367.1 AC002543.2 AC004076.7 AC008072.1 AC010240.2 AC016549.1 ACP3 ACSM2A ADAMTSL3 ADGB AKAP12 AKR1B15 ALCAM ALMS1 AMT AMZ1 ANKAR ANKRD20A19P ANKRD37 ANKUB1
AP000769.1 APOL4 APOL6 ARHGAP12 ARHGAP24 ARRDC3 ARSG ASPA ATXN1 B4GALNT2 BBS9 BBX BHLHE41 BTG2 C4BPB CACNB4 CADPS2 CALM2P2 CARINH CC2D2A CCDC148 CCDC162P CCDC30 CCDC80 CCDC9B
CCND2 CD55 CDK6 CEP126 CFAP92 CFL1P1 CHP2 CLIP4 CREB3L2 CTCFL CTSO CUBN CYP4V2 DDX18P1 DELEC1 DIPK2B DNHD1 DYNAP EDN3 EGR1 ELAPOR1 EMCN ERV3-1 ERVW-1 ETF1P2
ETFB EVA1C FAM114A1 FAM20A FAM228B FGF13 FGGY FKBP14 FMO5 FNDC3B FOS FOSB FYB2 GABARAPL1 GCNT7 GCSAML GLB1L3 GNG7 GOLPH3L GRB10 GRIA2 GRK3 GSTO2 GTF2IP7 GUCY1A1
HDAC9 HELB HNF1B HNRNPA1P54 HPS1 HSD17B2 HSH2D IFIT1 IL6ST INPP5F INTS6L INTU IQCN ITK JUN KCNB1 KHDC1 KIAA0825 KIAA1328 KLF10 KLF9 KLRC1 KLRD1 KYNU LCN15
LHFPL5 LPP MAML3 MAP3K7CL MBNL3 ME3 MEIS1 MGST1 MPV17L MTCYBP3 MTND5P2 MTRNR2L1 MTRNR2L10 MTRNR2L11 MTRNR2L12 MTRNR2L6 MTRNR2L8 MX1 NALCN NCOA3 NEGR1 NFIA NLRC5 NOPCHAP1 NOX5
NPIPB4 NPIPB5 NR3C2 OCLM OLA1P3 OR7A5 PARP8 PATE4 PATL2 PCDHB11 PCDHB16 PCNX2 PHF11 POF1B PRDM5 PRDM7 PRKCE PTPRJ PTPRM QRSL1P3 RALYL RANBP17 RAPH1 RASEF RBP4
RBPMS RDH13 RDH16 RP11-16E23.4 RP11-176H8.1 RP11-216M21.1 RP11-226E21.4 RP11-386I23.1 RP11-397P13.6 RP11-449H3.3 RP11-453N18.1 RP11-484L7.2 RP11-571F15.2 RP11-597D13.7 RP11-668G10.2 RP11-712B9.6 RP11-731J8.1 RP11-820K3.2 RP11-848P1.9 RP1L1 SCHIP1 SETD7 SH3D19 SHC1 SLC1A6
SLC22A25 SLC8A1 SMAD1 SMG1P1 SMG1P3 SMIM31 SORL1 SPATA1 SST ST8SIA1 STK33 SULT1C2 SYT16 TCF7L2 TFPI TIGD1 TIMP1 TIMP2 TIPARP TMEM130 TMEM229B TOGARAM2 TRDMT1 TRIB1 TSPYL2
TTN VWA8 WFDC1 WHRN XAF1 ZBED6 ZBTB20 ZHX2 ZNF25 ZNF347 ZNF350 ZNF365 ZNF429 ZNF442 ZNF471 ZNF486 ZNF493 ZNF558 ZNF577 ZNF649 ZNF736 ZNF808 ZNF814 ZNF844 ZNF85

Down-regulated or lower (250):
ABHD8, AC007325.2, AC009133.22, AC243587.1, ACTRT2, ADCY8, AKT1, AKT1S1, AL513523.1, AL513523.2, AMN, ANKS4B, ANLN, ANXA10, AP1M2, AP1S1, APOC3, ARHGAP11A, ASAP2, ASF1B, ASPM, ATAD2, ATP5MF-PTCD1, AURKA, AURKB,
BIRC5, BRSK2, BTBD17, C19orf48P, CAMKV, CAMSAP3, CARHSP1, CBLN1, CCNA2, CCNB1, CCNF, CCR10, CDC20, CDC25A, CDC6, CDCA8, CDH16, CDH17, CDH4, CDK1, CDT1, CENPB, CENPH, CENPK, CENPU,
CEP55, CKAP2L, CLDN18, CSAG1, CSAG3, CSPG4P5, CTB-63M22.1, CTC-260E6.2, CTNNBIP1, CTPS1, CTXN1, CXCL14, CYSRT1, DBN1, DBNDD1, DEPDC1, DHFR, DLGAP5, DPYSL5, DSCC1, DSN1, DUSP9, E2F1, E2F2, ECT2,
EGFL7, ELAVL2, ELAVL3, EMID1, ESPN, EXO1, FAM171A2, FANCA, FANCE, FEN1, FGFR4, FOXB1, FOXD1, FOXM1, FSD1, GAL3ST1, GINS1, GINS2, GIPC1, GIPC2, GJC2, GPR142, GPR153, GTSE1, GUCY2C,
HCN2, HELLS, HES6, HJURP, HMGN2P5, HMSD, IGDCC3, IGFBPL1, ISX, JSRP1, KHK, KHSRP, KIF11, KIF14, KIF15, KIF18B, KIF4A, KIFC1, KNL1, KREMEN2, LIN28B, LLGL1, LMNB1, LMNB2, LPAR4,
LRP3, LRRC45, LSM14B, MAD2L1, MAGEA12, MAGEA2, MAGEA2B, MAGEA3, MAGEA6, MAGEA9, MAP4K2, MCM2, MCM3, MCM4, MCM6, MELK, MEX3D, MGAT3, MGAT4B, MIR1199, MME, MMP15, MMP17, MMP23A, MMP24,
MVK, MXD3, MYBL1, MYCN, MZT1, NCAPD2, NCAPG, NCAPG2, NDC80, NEK2, NEURL1B, NHERF4, NKX2-4, NKX6-3, NNAT, NOP56P1, NTN3, NUF2, NUSAP1, OSBP2, PACSIN3, PAQR4, PARP1, PBK, PDRG1,
PHETA1, PI4K2B, PKDCC, PKMYT1, PLCXD1, PLK1, PLK4, PNMA3, POFUT1, POLE, POU3F2, PRODH, PRODH2, PYCR1, RAC3, RAD54B, RAMP1, RANBP1, RBBP7, RCCD1, RCOR2, RECQL4, RFC4, RIPPLY3, RNASEH2A,
RP11-1415C14.3, RP11-162P23.2, RP11-326A19.5, RP11-761N21.2, RP11-80H5.5, RP5-1187M17.10, RPL36A-HNRNPH2, SACK1E, SAPCD2, SBK1, SCML2P1, SCT, SF3A2, SGO2, SIX6, SKA1, SLC18A3, SLC25A13, SLC27A4, SLC2A4RG, SLC34A3, SLC39A3, SLFN13, SOX11, SPINDOC,
STRA6, TAS1R3, TEDC2, TIMELESS, TMEFF1, TMPO, TMSB15A, TOP2A, TROAP, TTK, TYMS, U2AF2, UBE2C, UGT2B7, UHRF1, UNG, VIL1, WDR62, ZCCHC3, ZFPM1, ZFTA, ZNF367, ZNF512B, ZPR1, ZWINT
